Organism: Homo sapiens
Source: Enrichr library HDSigDB Human 2021
Set type: gene signatures collected for Huntington's disease research
Resource: https://www.hdinhd.org/

Genes (15):
NOVA1, PLA2G4A, SLCO4A1, SCARB1, MAOA, WDR35, TAF4B, GALNT13, JRK, MTAP, IL1A, RAVER2, C3, RAPGEF5, MAP3K21

Gene set: Genes Up-Regulated In Myotonic Dystrophy 1 Markers In Human Myoblasts GSE22498
Study: GSE22498
